Gene set: CPC006 PC3 6H-sirolimus-10.0
Species: Homo sapiens
Database: Enrichr library LINCS L1000 Chem Pert
Set type: genes differentially expressed after treatment with a drug or compound
Resource: https://clue.io/

Up-regulated or higher (62):
- C5 (complement C5)
- ELAVL1 (ELAV like RNA binding protein 1)
- PHKB (phosphorylase kinase regulatory subunit beta)
- COL1A1 (collagen type I alpha 1 chain)
- ERLIN1 (ER lipid raft associated 1)
- MVB12B (multivesicular body subunit 12B)
- RPA2 (replication protein A2)
- DICER1 (dicer 1, ribonuclease III)
- ATP2C1 (ATPase secretory pathway Ca2+ transporting 1)
- FOXC2 (forkhead box C2)
- ANXA2P1 (annexin A2 pseudogene 1)
- XK (X-linked Kx blood group antigen, Kell and VPS13A binding protein)
- ADD3 (adducin 3)
- UBE2C (ubiquitin conjugating enzyme E2 C)
- CCDC25 (coiled-coil domain containing 25)
- CYP2W1 (cytochrome P450 family 2 subfamily W member 1)
- AP2S1 (adaptor related protein complex 2 subunit sigma 1)
- HSD17B11 (hydroxysteroid 17-beta dehydrogenase 11)
- AGK (acylglycerol kinase)
- ABR (ABR activator of RhoGEF and GTPase)
- RAB27A (RAB27A, member RAS oncogene family)
- KIF2C (kinesin family member 2C)
- HSP90B1 (heat shock protein 90 beta family member 1)
- CEBPD (CCAAT enhancer binding protein delta)
- AAGAB (alpha and gamma adaptin binding protein)
- AGPAT2 (1-acylglycerol-3-phosphate O-acyltransferase 2)
- HAUS5 (HAUS augmin like complex subunit 5)
- DKFZP434A062 (uncharacterized LOC26102)
- BCR (BCR activator of RhoGEF and GTPase)
- NOTCH1 (notch receptor 1)
- CRY2 (cryptochrome circadian regulator 2)
- JUN (Jun proto-oncogene, AP-1 transcription factor subunit)
- MNAT1 (MNAT1 component of CDK activating kinase)
- C2CD5 (C2 calcium dependent domain containing 5)
- WIPI1 (WD repeat domain, phosphoinositide interacting 1)
- TRIM13 (tripartite motif containing 13)
- CETN1 (centrin 1)
- EDNRB (endothelin receptor type B)
- HSPH1 (heat shock protein family H (Hsp110) member 1)
- ATF4 (activating transcription factor 4)
- MELK (maternal embryonic leucine zipper kinase)
- AP3S2 (adaptor related protein complex 3 subunit sigma 2)
- ADAM23 (ADAM metallopeptidase domain 23)
- ASRGL1 (asparaginase and isoaspartyl peptidase 1)
- EDA (ectodysplasin A)
- ALG12 (ALG12 alpha-1,6-mannosyltransferase)
- CCL25 (C-C motif chemokine ligand 25)
- IGHM (immunoglobulin heavy constant mu)
- SLC27A3 (solute carrier family 27 member 3)
- ATP11B (ATPase phospholipid transporting 11B (putative))
- ARHGEF3 (Rho guanine nucleotide exchange factor 3)
- CDHR1 (cadherin related family member 1)
- ACTN2 (actinin alpha 2)
- ADH5 (alcohol dehydrogenase 5 (class III), chi polypeptide)
- TFDP1 (transcription factor Dp-1)
- ATP6V0E1 (ATPase H+ transporting V0 subunit e1)
- PTK2B (protein tyrosine kinase 2 beta)
- EPOR (erythropoietin receptor)
- HDC (histidine decarboxylase)
- ANXA2P2 (annexin A2 pseudogene 2)
- PKP3 (plakophilin 3)
- ADCY2 (adenylate cyclase 2)

Down-regulated or lower (42):
- NUS1P3 (NUS1 pseudogene 3)
- EED (embryonic ectoderm development)
- HNRNPH3 (heterogeneous nuclear ribonucleoprotein H3)
- ANKHD1 (ankyrin repeat and KH domain containing 1)
- ITIH4 (inter-alpha-trypsin inhibitor heavy chain 4)
- RECK (reversion inducing cysteine rich protein with kazal motifs)
- LDAH (lipid droplet associated hydrolase)
- TAX1BP3 (Tax1 binding protein 3)
- ATP6V1F (ATPase H+ transporting V1 subunit F)
- PLCB3 (phospholipase C beta 3)
- CDH17 (cadherin 17)
- FXYD7 (FXYD domain containing ion transport regulator 7)
- HAVCR1 (hepatitis A virus cellular receptor 1)
- FKBP4 (FKBP prolyl isomerase 4)
- ATF1 (activating transcription factor 1)
- HOMER2 (homer scaffold protein 2)
- HIF1AN (hypoxia inducible factor 1 subunit alpha inhibitor)
- BZW1 (basic leucine zipper and W2 domains 1)
- DTNA (dystrobrevin alpha)
- DPP6 (dipeptidyl peptidase like 6)
- SEC63 (SEC63 protein translocation regulator)
- FCMR (Fc mu receptor)
- NCK2 (NCK adaptor protein 2)
- SPAG7 (sperm associated antigen 7)
- LHCGR (luteinizing hormone/choriogonadotropin receptor)
- HTATSF1 (HIV-1 Tat specific factor 1)
- MAPKAPK2 (MAPK activated protein kinase 2)
- ATXN10 (ataxin 10)
- KDELR2 (KDEL endoplasmic reticulum protein retention receptor 2)
- CDK10 (cyclin dependent kinase 10)
- EFHC1 (EF-hand domain containing 1)
- IRF5 (interferon regulatory factor 5)
- LPGAT1 (lysophosphatidylglycerol acyltransferase 1)
- PRKCI (protein kinase C iota)
- ABHD2 (abhydrolase domain containing 2, acylglycerol lipase)
- GFRA2 (GDNF family receptor alpha 2)
- CPNE6 (copine 6)
- DDX3X (DEAD-box helicase 3 X-linked)
- IARS2 (isoleucyl-tRNA synthetase 2, mitochondrial)
- HUS1 (HUS1 checkpoint clamp component)
- KCNJ12 (potassium inwardly rectifying channel subfamily J member 12)
- GABRE (gamma-aminobutyric acid type A receptor subunit epsilon)
